Set: MGS1013 Murine C2C12 myotube 24h diff E1A dedifferentiation induction v control GSE28457
Species: Mus musculus
Database: Enrichr library SysMyo Muscle Gene Sets
Study: GSE28457
Set type: genes differentially expressed in disease samples or models against controls
Resource: http://sys-myo.rhcloud.com/

Up-regulated or higher (218):
4930579G24Rik A430005L14Rik Ak4 Alkbh2 Aph1b Arl6ip6 Arrb2 Atad2 Atad5 Atm B3galnt1 B4galt4 BC055324 Bhlhb9 Blvra Brd2 Brms1l Camkk2 Caprin2 Casp8 Casp8ap2 Ccne1 Ccne2 Cdc45 Cdc6
Cdc7 Cdk2 Cenpk Cenps Cenpv Chd1l Chek1 Cibar1 Cklf Clcc1 Cln6 Cpox Crot Ctdspl Ctps1 D030056L22Rik Dbr1 Dck Dctd Deaf1 Depdc7 Dhrs13 Dhrs4 Dipk1b Dna2
Dnaaf2 Dnmt1 Donson Dram1 Dscc1 Dtymk Dut E2f7 Elovl4 Enkd1 Enpp4 Eogt Eri1 Exosc2 Exosc8 Ezh2 Fam111a Fam221a Fbxl14 Fbxo5 Fen1 Fkbp1b Fnbp1l Fndc4 Gins2
Gins4 Gmnn Gpr180 Gxylt1 H2ax Hat1 Haus4 Hells Hhex Hmces Hoxa9 Ift70a1 Rif1 Ipp Irak1bp1 Jpt2 Klhl23 Larp6 Larp7 Lbr Lig1 Limd2 Lmo4 Lpcat1 Lrrc40
Lrwd1 Lsm6 Lsm8 Lxn Ly75 Lzts3 Mad2l2 Marcksl1 Mcm2 Mcm3 Mcm4 Mcm5 Mcm6 Mcm7 Meaf6 Mis18a Mpzl1 Msh2 Msh6 Mtbp Myg1 Nanos1 Nbn Nherf1 Nmral1
Npat Nudt1 Nudt19 Nup37 Nup85 Oard1 Orc5 Orc6 Oxct1 P4htm Pabir2 Pard6a Parp12 Parp2 Pbx3 Pex7 Pfas Pigf Pithd1 Pms1 Pola1 Pold1 Pold3 Pole2 Pole4
Rpa2 Ppat Ppil1 Ppm1m Pradc1 Prim1 Prps1 Psip1 Psmc3ip Pmp22 Pygb Rbbp8 Rbl1 Rbmx2 Rela Rfc3 Rfc4 Rhebl1 Rnaseh2b Rnf227 Rpa1 Rpa3 Rpp25l Rwdd2a Setd6
Sf3a3 Sgf29 Sh3bp1 Sh3gl3 Siva1 Ska2 Slc36a4 Slc71a2 Slc75a1 Smarca5 Smc5 Smpdl3b Snx16 Tcf19 Tdp2 Tex30 Timeless Tinf2 Tipin Tmem106c Tmem107 Tmem218 Tst Tube1 Tubgcp3
Uba2 Uhrf1 Umps Usp1 Usp37 Vopp1 Vrk2 Wdhd1 Rad51 Xrcc6 Xtbd1 Ydjc Ypel3 Zfp946 Zmym1 Zmynd19 Znhit3 Zwilch
